Organism: Homo sapiens
Source: Enrichr library Sciplex Drug Perturbation Signatures 2025
Set type: genes differentially expressed after treatment with a drug or compound
Resource: https://jaspar.elixir.no/

Up-regulated or higher (500):
LRP1B MRTFB RAB10 SLMAP YARS1 HEATR5A GGT1 NPLOC4 HSP90AB1 CAMK2D TRIM56 TOPBP1 LSM2 IER3 RAB7A DCAF12 ATG7 HADHA CCM2 NDUFS1 KRT18 ZNF148 DYNC1LI2 NELFB LASP1
WNK2 TMEM131 FRK PROSER3 DCTN4 PRKRIP1 MICU1 KIF4A CPNE4 IMMP2L TBC1D5 PHGDH RPS11 CENPB SCFD1 APBA2 GDAP1 CLIP1 RBMX SRC SLC30A6 TOP2B ITFG2 RNF213 CHD9
LRCH3 PUS7 MAML3 EIF4G3 IDH3A EXT1 ANKRD11 PARD6B MAP3K14 EARS2 CDKL5 AP1M2 FBXW7 DLG1 GPBP1 CAVIN1 TGFB1 EIF2AK2 ENO1 PDE7B MYO1E IL6ST TANGO6 BUD23 CDC42BPA
TOM1L2 ARHGAP27 HSPA5 ECT2 HELB ANP32A CTSL TMEM94 DCBLD2 FLNA UCHL1 PAWR EIF4E USP15 HDLBP SPPL2A ACTN4 NIPA1 MBTD1 GNAL IQSEC2 SUMF1 BICD1 ATP8B1 GAB2
TRIP4 CAMK2N1 DCTN1 PRKCI HMGCS1 BCKDHB STRBP USP32 NR6A1 MSRB3 SLC47A1 ECSIT NINL NAA15 NUCKS1 PUM1 COL18A1 SMC3 GABPB2 ASPH PTPN13 SLC1A5 SELENOS HNRNPK GNA13
POLR3G CNOT10 FPGS CEP128 SLC25A5 PTPRM HNRNPC RPS14 INVS ACTG1 PCNT GNB1 PGAP3 CDC25C KLHL23 ARHGAP35 MAP3K5 CPSF6 KIF24 AFAP1 RBBP6 UGGT2 FYCO1 SUMO2 FADS2
ABCA1 RFC2 DESI2 UTP6 GOSR1 DLG5 UBE2G1 ITGA6 TMBIM6 TRIO USP9Y SLC23A1 DYNC2I1 YWHAQ TNS3 PDZD8 SUPT20H MOSMO AKR1C3 UBA52 KARS1 MORC4 CLNS1A GPATCH2 TOB1
FTL GPC1 TIMM10 TNFAIP8 TCTN3 LRBA TOP1 KEAP1 PCM1 SPAG1 GPRIN3 MRTFA GXYLT1 COX10 USP39 ALDH3A1 H2AZ1 NFE2L2 R3HDM4 SCD GATD1 CHCHD10 TUBB PFN1 PKP4
WDR5 NOLC1 VMP1 BRIP1 TUSC3 FAM222B ZNF827 SEC23A SLC39A10 CRYBG3 IARS2 GNAQ SMURF2 ORAI2 KRT7 NDUFB11 FBXW11 FLOT1 PCMTD1 TLK1 WNK1 ERN1 SAPCD2 AMIGO2 KHSRP
TIMP2 FNBP4 CCDC186 HSPH1 MED13L ZBTB20 PPP6R3 EIF3H LYN PCED1B NCOA1 BSG ANXA2 LRIG1 PTGR1 VWA8 PTBP2 TAGLN2 ACLY GNAI1 USP34 GLYR1 TPR AZIN1 PUM2
CDCA2 CD46 RAB35 DGCR2 SIGMAR1 CCDC57 KMT2D TTC28 IST1 RPLP1 NDC1 CAPNS1 ITGA3 HAVCR1 PLD5 VPS29 NAPG MMAB UROS MRPL41 LRP5 AP2B1 EDEM3 FAR1 MCM10
UIMC1 CENPP GCLC PTPN18 PCNA PPIH SETD2 TFDP2 RFX2 PSMC4 XRCC6 TGFBI POLR2L SEPHS2 ALDH1A1 ADIPOR2 TMEM135 HERC2 MYBL2 NLK S100A10 DOCK5 CAMSAP2 MYOF ATG2A
ELP4 MPRIP POLK EMC10 RNF2 GJD3 FLNB FBXO43 IGF1R TBC1D22A PTPRJ PPIB FOXK1 TM7SF3 RRP1B ASXL2 ZMYM2 LIN9 SDF4 ECHDC2 R3HDM2 COPE YWHAZ SCAF1 ATXN7L1
LMNB1 STK32B TDRP UGDH ZNF644 PKM ENAH CCND3 PDE10A KDM6A KCMF1 SLC39A9 SPATS2L LGALS1 MRPL12 CYP24A1 MTA3 PRCC UBXN4 RNPEP CLU SAE1 SPDYA RABAC1 MAPK1
SNX3 MCM4 TFCP2 TMEM167A RSPO3 MTCH2 USP37 PILRB MAPK1IP1L CALR NEMF PANK2 IRF2BP2 ABHD12 EEPD1 CELF1 GAPDH VDAC3 PRPF31 ARHGAP11A SMYD4 AKR1C2 PRRC2C SQLE OSGEP
RPLP2 SMAD3 SMARCC2 TACC3 NBPF11 XIAP CSNK1G1 NCOA3 AKR1B10 RSU1 STX8 SBF2 ENSA SNX24 SPTBN1 DENND5B ELOVL2 KRT8 RNF24 MACF1 PNN RPN2 RNASEK TLK2 MGA
XPO5 EXOC6B CCAR1 CCDC66 TMEM41B USP40 TCF7L2 PDIA6 GPC6 ZC3HAV1 COG7 PLEKHA7 ABCC2 KIF3A TCOF1 DSPP ESCO1 VSIG10 NF1 RICTOR SNX6 MED13 GSTP1 MAP3K20 PIGU
PRIM2 PCNX1 MAPKAP1 GALNT1 UBE3C AGPAT5 FXYD5 SLC25A12 HIBADH G3BP1 NR2C2 DYNC1H1 IQCK BASP1 UBE2D2 ASPM BRCA1 ACSL3 MYO10 EPN2 SERPINE1 ARID2 PRKCSH UBL4A SLC7A11
CEP55 ANXA7 CLPTM1 PRTG EIF5AL1 CARHSP1 HMGA1 AGTRAP CARS2 PPP2R3C PIGL BAG6 RMND1 TGFB2 ATP6AP2 PARD3 SLC7A5 IGF2BP1 TRPC1 PCDH9 PLEC SMG6 PROC ZNF367 TLN1
LAMA4 LARP4B LMAN2 RAD51B TMEM87B PRR11 ERO1B DENR PBRM1 RNF13 SEPTIN9 MRPS31 MAST2 CSNK2A2 MYBBP1A MGST1 BORCS5 TRPM7 HSP90B1 NSRP1 GABPB1 FGFR1 ATXN1 PPFIBP1 NETO2

Down-regulated or lower (500):
TASP1, BMPR1A, MIGA1, RACK1, RNF19A, PCBD2, NFAT5, IQGAP2, KAT6A, LTBR, LRMDA, ANKRD26, FHL2, NHSL1, CNKSR2, ARSD, AUTS2, RAP1B, ARID4B, SCAF11, FCGBP, CUX1, PTPN12, RTF1, PHIP,
PDSS2, KIF5B, WRN, SPECC1, PAPOLA, MIA3, SUPT16H, CAMK1D, AHCYL1, ZNF638, ECI1, CSTPP1, CCNK, WAC, SLC2A13, MED27, EP300, GDF15, KDM2A, PHTF1, METTL2A, TTC17, WNT7B, LARGE1, ZFHX3,
DUSP16, RNASE12, FEZ2, SERPINA2, CALU, AKR1B1, AGR2, LIPH, TOGARAM1, EIF2B2, RABEP1, THOC2, SRSF10, KPNA6, ELOF1, FAM117B, KANSL1, COL5A2, MYH10, FBXL20, HPCAL1, BAX, TKT, ZNF33A, SEC13,
TCF12, THRAP3, MAP2K4, HS2ST1, ARHGEF3, PDIA4, ITFG1, DCAF6, USP14, NPRL3, CNTNAP3, KIF11, RHOBTB1, GABRB3, GLG1, TANK, CKAP5, HP1BP3, ETFA, FBN2, DNMBP, FGB, OGA, TMTC2, ZNF518A,
LMTK2, PCNX2, FARS2, FNDC3B, NSMCE1, GIGYF2, MYO5A, GEN1, RERE, RPTOR, RPL38, HIF1A, PAPPA, SYCP2, DDX24, ARHGAP18, HECW1, CCDC91, GPCPD1, PCSK5, NHP2, AMFR, KDM4C, BTAF1, ACIN1,
FTO, EPB41L1, SCN9A, SLC7A1, TPD52L1, NRG1, TNS4, NCEH1, TNKS, BRWD3, MAPKAPK5, UBR5, ZFAND3, KDM5A, PHF20, SMG1, LGALS3BP, ZFAND6, RALGAPB, CMTM8, TMEM41A, ACAD10, SGCD, KLHDC10, HSPA8,
PRPF40A, ESYT2, LIMCH1, PDE4D, MACROD2, MUC5AC, SSH2, SRGAP1, HDAC8, ZNF254, SHANK2, THSD7A, LPGAT1, CCDC6, PSME4, PTPRS, PSMD5, RANBP17, MAP1B, EXOC6, URI1, TMEM267, CRIM1, CATSPERB, ZZEF1,
TMEM245, TFPI, CALM1, USP9X, BCL11B, INPP4B, SENP5, DNAJC5, CARMIL1, PON2, BCL2L1, SFXN5, ATP1A4, PTPRA, SCAI, NUP160, NFIA, RIC8B, JARID2, ECE1, FAM120A, PRKAR2A, CMSS1, PICALM, S100A4,
RAB6A, VCAN, FAT1, BTBD7, PREPL, SMARCC1, TBC1D8, GPRC5A, ASXL1, PLAUR, RBFOX3, CYTH3, EHMT1, BICRAL, CSDE1, ABCC1, ARHGAP24, RNF43, FGD6, REEP3, PACS1, KRTAP11-1, PPP2R5E, SHLD1, PSMB7,
EGLN1, TGOLN2, UNC13B, OSBPL9, SIK3, ELMOD3, SLC39A11, DENND4A, ATP6V1A, GBE1, VPS72, SYNE2, SH3KBP1, EBF1, TMED3, RHPN2, NOSTRIN, STAU1, NUBPL, STAT3, SMOC1, TAX1BP1, TPM4, SOCS6, ELMO1,
RNF111, TNFRSF10B, NRDE2, PIR, LTBP1, CAMKMT, FAM177A1, SYNRG, NEDD4, HGSNAT, RDH10, SPATS2, BAZ1B, STXBP5, GOLGA4, WSB1, PAPOLG, SLC38A2, SEC63, LCLAT1, ARL15, CLIP2, MAP4K4, PRPF8, NDUFV3,
PAPSS2, OSBPL3, GSTO1, SPSB1, HDGF, KLF5, CPLANE1, PLD3, PSMC1, TMF1, EVA1C, NRP1, PHF14, PPP1R9A, THSD4, LDLR, PLEKHA5, KANTR, TMOD3, BAIAP2L1, RPL13A, CYSTM1, CACNA1D, MKLN1, TPRG1,
MDH2, AGAP1, MLLT10, USP36, FGA, PM20D1, NT5C2, MEGF8, PLCH1, MICU3, ZNF721, ANXA4, RORA, ARHGAP26, NAA25, DNAJC1, DUSP4, SOS2, FN1, TRAM1, ANKRD44, EML2, DENND4C, UBE3D, PLOD2,
GALM, DOCK4, PRKCA, PDE3A, CNTN1, FUBP3, ATE1, PIAS1, CD109, NPEPPS, TM4SF4, PPP4R1, SNX4, VPS54, BRD4, ERC2, TAOK3, EML4, RAP1GAP2, CYFIP1, PCYOX1, HIP1, JMJD1C, SLC20A2, ST6GAL2,
FAM107B, SERINC5, UBE2K, LMCD1, MAP3K7, CA12, MED29, SNTB2, WDR59, SRRM2, LMBR1, SOS1, RAPH1, CBX5, FANCL, FMNL2, CEMIP2, ZBTB7A, TTLL6, PTPRG, ROBO1, CP, TMCC1, NAE1, ABTB3,
IREB2, PRKD1, AGTPBP1, ACYP2, ABCC3, DCTN5, DNM2, ACBD3, EVI5, CDC73, PLCB4, SEMA4B, H1-10, MTDH, BIRC6, DMXL1, GPX2, LPP, SPTAN1, TPX2, PHLPP2, FBXO11, MYCBP2, PLEKHH2, MAP2K5,
UTP4, BRAT1, EPRS1, ANKFY1, EPB41L4A, MDM2, EIF3E, EHBP1, RFX3, MCU, BRAF, CREB1, SH3RF1, CD44, ERRFI1, RRBP1, DYRK1A, EPS8, PON3, LUC7L3, MGLL, DIAPH2, IMMT, RPS6KC1, WWTR1,
KIAA0319, PDE8A, DOCK8, STARD7, MEGF9, ATAD2B, SLC12A2, FASTKD1, PTPRK, IGFBP3, PPIL2, SQSTM1, TSLIG1, CBFA2T2, GCN1, NFIB, STAM, CEACAM6, ATP1B1, AHI1, GMDS, PCDHB16, ABI2, TASOR2, CAPZA2,
EIF2S3, NDFIP1, ANKRD17, SLC35D2, ACER3, TNRC18, SMC6, KMT2C, VCP, DNAJB14, LARP1B, FCHSD2, ANK3, SYT1, SRSF4, TPM1, RARRES1, MLPH, DNPEP, PDLIM5, VDAC1, ASH1L, PPIG, NCOR2, RSL24D1,
NR5A2, APP, PELI2, AKR1C1, PABPC1, CUEDC1, SNX8, UBAC2, COG4, ABI1, THRB, PPP4R3B, FRMD3, KHDC4, CLIP4, CNNM1, IGF2BP3, NR3C1, COP1, EDARADD, FOSL1, MUC5B, PHC3, DUSP5, CEBPZOS

Set: A549 TMP195 1ΜM 24H
